# Differentially Expressed Genes In Cerebellum Of 10 Mon HD Q140 Mice Vs Q20 GSE78270

Organism: Homo sapiens
Source: Enrichr library HDSigDB Human 2021
Set type: gene signatures collected for Huntington's disease research
Resource: https://www.hdinhd.org/

Genes (1233):
A4GALT, AACS, ABCA1, ABCA5, ABCB10, ABCC12, ABCC4, ABCC8, ABCD2, ABI3, ABLIM1, ABLIM3, ACO1, ADAM11, ADAM15, ADAMTS10, ADAMTS18, ADAMTS20, ADAMTS6, ADAP1, ADAT1, ADCYAP1R1, ADD1, ADGRB2, ADGRB3,
ADGRE2, ADGRE5, ADGRL1, ADGRL4, ADIPOR2, AFAP1, AFF1, AGL, AGO1, AGPAT1, AGPS, AGT, AHI1, AIFM3, AIRN, AJM1, AK7, AKAP12, AKAP17A, AKAP17BP, ALAD, ALCAM, ALG6, ALKBH6, ALOX15B,
ALS2CL, AMIGO3, AMPD2, ANGPT1, ANKRD13B, ANKRD34A, ANKRD44, ANKRD50, ANKRD6, ANKS1A, ANO3, ANO5, ANXA3, AOX1, AP1M1, AP1S1, APEH, APH1B, APOE, APOL1, APOL2, APOL3, APOL4, APPL2, AQP6,
ARHGAP18, ARHGEF10, ARHGEF40, ARID4B, ARK2C, ARL3, ARMC8, ARMCX1, ARMCX2, ARMCX4, ARMCX5-GPRASP2, ARPC4, ARSB, ARSG, ASPA, ASPHD1, ASXL2, ATAD5, ATE1, ATF6B, ATF7IP, ATP10A, ATP1B2, ATP1B3, ATP2B1,
ATP6V0E1, ATP6V1A, ATRX, AVL9, B3GAT2, B4GALNT1, BAHCC1, BANP, BAZ1B, BAZ2B, BBX, BCAT1, BCL2, BCLAF1, BCORL1, BCS1L, BIN1, BLM, BMP1, BMP5, BRCA2, BRINP3, BRPF3, BTBD8, CA13,
CA2, CA4, CA9, CABLES1, CABP2, CACNA1D, CACNA2D1, CACNA2D4, CADM2, CADPS2, CALB2, CAMK1, CAMKK2, CAPN5, CAPNS1, CAPNS2, CAPZA2, CARD10, CARF, CARNS1, CASK, CASKIN2, CASTOR1, CBLN1, CC2D2A,
CCDC112, CCDC141, CCDC28B, CCDC3, CCDC63, CCDC92, CCM2L, CCNJL, CCP110, CD2AP, CD34, CD38, CD46, CD81, CD93, CDC14B, CDC14C, CDC42EP1, CDC42EP2, CDC42SE1, CDH15, CDH8, CDHR3, CDKL1, CDKL2,
CDKN1A, CDYL, CDYL2, CECR2, CELF2, CEP70, CERS6, CERT1, CETN3, CFAP74, CFDP1, CFLAR, CGN, CGNL1, CHD3, CHD4, CHGB, CHIA, CHIC1, CHKB, CHM, CHN2, CHPT1, CHRFAM7A, CHRNA7,
CHRNB4, CIDEA, CIP2A, CIPC, CIZ1, CLCN3, CLDN11, CLEC7A, CLIC5, CLMP, CLSTN2, CMTM5, CNIH1, CNMD, CNOT12, CNP, CNTFR, CNTLN, CNTN1, CNTNAP2, CNTRL, COG1, COL12A1, COL17A1, COL19A1,
COL25A1, COL6A6, COPG2, CORO2A, CORO7, COX8A, COXFA4L2, CPEB2, CPM, CRHR1, CRMP1, CRYAB, CSMD3, CSNK1G3, CSPG5, CSRNP3, CSRP1, CST3, CTDSPL2, CUL4A, CUL4B, CUL5, CWF19L2, CYB561D2, CYB5B,
CYB5R2, CYBB, CYP27A1, D2HGDH, DAAM2, DACH2, DAD1, DALRD3, DAO, DBNDD2, DCAF12L1, DCAF12L2, DCAF7, DCK, DCLK2, DDX41, DDX46, DENND1A, DENND2B, DENND4B, DESI1, DGAT2, DGCR8, DHRS11, DHX16,
DHX36, DIAPH2, DIMT1, DIO2, DIRAS1, DIS3L, DISP2, DLG1, DMP1, DNAH1, DNAH10, DNASE2, DNHD1, DOCK11, DOCK2, DOCK3, DOCK5, DOCK7, DPP10, DPP9, DSEL, DTX4, DTYMK, DVL1, DVL1P1,
DYNC1I1, DYNC2I2, DYNLL1, E2F3, E4F1, EBF1, ECHDC2, ECM1, EDEM2, EDF1, EEF1AKMT1, EFHC1, EHD2, EIF2AK4, ELOVL1, ELOVL2, EMC10, EML6, ENDOD1, ENTR1, EPB41L4B, EPC2, EPHA2, EPHA8, EPM2A,
EPN2, ERAP1, ERBB3, ERBB4, ERC2, ERCC1, ERICH3, ERLEC1, ERMN, ERN1, ESAM, ESF1, ETNPPL, EVA1A, EXOC1, EXOC2, EYA2, EYA4, FA2H, FAAP20, FAM110D, FAM117B, FAM135A, FAM13A, FAM163B,
FAM174C, FAM184B, FAM193B, FAM20A, FANCM, FAT1, FAT4, FBF1, FBXL17, FBXO10, FBXO2, FBXW5, FCHSD2, FDXR, FEM1A, FER1L5, FEZ1, FGD5, FGF11, FGF14, FGFR1, FGFR2, FHIP2B, FHOD3, FIG4,
FLAD1, FLRT3, FMR1, FNBP1, FNDC3A, FNIP1, FOXJ3, FOXN2, FREM1, FRMD8, FRMD8P1, FRS3, FSD1, FSTL5, FTH1, FUZ, FXR2, FXYD1, FXYD3, FXYD6, FXYD6P3, GABRD, GABRG2, GAL3ST1, GALNT11,
GALNT9, GALNTL6, GAMT, GAS1, GATM, GCA, GCNT1, GDAP1, GEMIN7, GIPC1, GIT1, GJA1, GJB1, GJB6, GJC3, GLIS2, GLMN, GLUL, GNA12, GNG2, GNG4, GNG5, GNG5B, GOLGA7B, GPALPP1,
GPC2, GPM6A, GPR137, GPR155, GPR158, GPR162, GPR17, GPR176, GPR22, GPR85, GPRASP1, GPRASP2, GPRC5B, GPRIN1, GPRIN3, GPT, GPX1, GRB7, GRIA2, GRIK2, GRIP2, GRK3, GRM4, GSTM2, GTF2IRD1,
GTPBP2, GUF1, H2BC5, HAPLN2, HAPLN4, HDAC10, HECA, HELB, HES6, HEXD, HHIP, HIF1A, HIPK4, HOMEZ, HOOK1, HOOK2, HPCAL4, HR, HS6ST2, HSD17B12, HSD17B7, HSD3B7, HSF1, HSPA12B, HSPA13,
HSPE1, HTRA1, HTT, ICA1L, IDS, IGFBP4, IGFBP5, IGSF10, IGSF11, IGSF21, IL17RD, IL1RAP, IL1RAPL1, IL20RB, IL33, INA, INF2, INKA2, INPP4B, INPP5J, INSC, INTS6, IQCC, IQGAP2, IQSEC2,
IRF3, ISOC1, ITGA4, ITGAV, ITGAX, ITGB5, ITGB7, ITGB8, ITPK1, ITPR2, IWS1, JAML, JAZF1, JCAD, JOSD2, JPH4, KAT6B, KCNA3, KCNAB1, KCNB2, KCNC1, KCND3, KCNG4, KCNJ9, KCNK13,
KCNN2, KCNQ2, KCNQ5, KCTD13, KCTD3, KCTD8, KDM5A, KHNYN, KIAA0586, KIAA0930, KIAA1191, KIAA1671, KIDINS220, KIF13B, KLC2, KLHDC10, KLHL12, KLHL17, KLHL2, KLHL24, KLK6, LAMB3, LAMTOR2, LARGE2, LCORL,
LCP1, LDLR, LGI4, LGR4, LHFPL2, LHFPL6, LIMK2, LIMS2, LIN7A, LIN7C, LINC02210-CRHR1, LITAF, LMAN2L, LMTK1, LPCAT1, LPL, LRIG2, LRP1B, LRRC1, LRRC4C, LRRTM2, LRRTM3, LRTM2, LSAMP, LSS,
LTBP3, LY6G6E, LYPLA2, MAB21L2, MAGEE1, MAGI2, MAL, MALL, MAML3, MAN2A1, MAP3K12, MAP3K2, MAP3K20, MAP3K7, MAP3K9, MAP4K2, MAP7, MAP7D1, MAP9, MAPRE1, MAPT, MARCKS, MAZ, MB21D2, MBD5,
MBD6, MBP, MBTD1, MBTPS2, MCF2L, MCM9, MCTP1, MDGA1, MDK, ME3, MERTK, METTL17, METTL23, MFGE8, MFSD2A, MGAT4A, MICALL1, MICOS10-NBL1, MIR124-1HG, MIR9-2HG, MMP16, MMP17, MMS22L, MNDA, MOBP,
MPEG1, MPP3, MPPED2, MRPL38, MRPL53, MRPS25, MSANTD1, MSANTD3-TMEFF1, MSLNL, MT1X, MT2A, MT3, MTERF4, MTHFD2, MTHFSD, MTRFR, MUC15, MUC6, MUS81, MVP, MXRA7, MYBPC3, MYH14, MYL9, MYO15A,
MYRF, MYT1, MYT1L, NAA60, NAB2, NAGPA, NALCN, NAPB, NAT8, NAT8B, NAT9, NAV3, NBEAL2, NBL1, NCALD, NCAM2, NCLN, NDE1, NDRG1, NDRG2, NDUFA7, NEAT1, NEB, NECAB1, NECTIN1,
NECTIN3, NEURL1, NEURL4, NEUROD1, NEXMIF, NFATC2, NFIB, NGFR, NHLH2, NHSL3, NKAIN4, NKD1, NLGN1, NLRC3, NME1, NMNAT2, NMRAL1, NOL4, NOL4L, NOS3, NOSTRIN, NOTCH4, NOVA2, NPHP4, NPY,
NR1H3, NR6A1, NREP, NRIP1, NRN1, NRXN1, NSF, NSG2, NTSR2, NUBP1, NUCB2, NUCKS1, NUCLEOLIN, NUP160, NUP210, NXN, NYAP2, OGDHL, OGFRL1, OLFM1, OSBPL9, OSMR, OTX2, OXR1, OXTR,
P3H3, PACS2, PADI2, PAFAH1B3, PAGR1, PALD1, PANK3, PAPPA, PAQR6, PAQR7, PARD6G, PARN, PARP11, PARP12, PARVA, PAX6, PBRM1, PCBP4, PCDH10, PCDH11X, PCDH11Y, PCDH15, PCDHB11, PCDHB12, PCDHB5,
PCNX1, PCP2, PDE1B, PDE3A, PDE3B, PDE8A, PDLIM2, PDLIM7, PDPN, PDZRN4, PECAM1, PELI1, PELI2, PET100, PEX5L, PFKFB2, PGLYRP1, PGM2L1, PGM5, PHACTR1, PHF14, PHF3, PHKA1, PHLDA3, PHLDB2,
PHLPP1, PHTF1, PHYHD1, PIGQ, PIK3C2B, PIK3CD, PIP4K2A, PITPNM2, PKD2L1, PLA2G4E, PLA2G7, PLAA, PLCH2, PLCXD2, PLEKHA1, PLEKHB1, PLEKHG1, PLEKHG4, PLEKHJ1, PLEKHM2, PLEKHO1, PLIN3, PLK2, PLK5, PLLP,
PLOD2, PLOD3, PLP1, PLPP5, PLPPR4, PLS1, PLVAP, PLXDC2, PLXNA2, PLXND1, PMP22, PMS1, PNMA3, PNPLA7, PNPLA8, PODXL, POFUT3, POLB, POLE, POLR2A, POLR3E, POP5, PORCN, PPDPF, PPFIA2,
PPIG, PPL, PPP1R14C, PPP1R35, PPP2R5B, PPP4R2, PPP6R1, PREB, PREX2, PRKAA2, PRKAB2, PRKCI, PRKCZ, PRODH, PROM1, PROSER2, PRR15, PRR18, PRR35, PRR5, PRRG3, PRRT1, PRSS53, PRUNE2, PSD,
PSMC4, PSME1, PSTPIP2, PTBP3, PTPN22, PTPN3, PTPRC, PTPRN2, PTPRS, PTPRU, PURA, PURB, PURG, PVALB, PYHIN1, QDPR, QKI, RAB33A, RAB36, RABGAP1L, RABL2A, RABL2B, RAD21, RADIL, RAMP2,
RAMP3, RAP1GAP2, RAPGEF1, RAPGEF3, RARG, RASA4, RASA4B, RASAL1, RASGEF1A, RASGRP3, RASL11B, RASSF2, RASSF5, RASSF8, RBFOX3, RBM17, RBM26, RBM3, RC3H1, REEP3, REL, RELCH, REXO4, RFLNB, RFNG,
RGL2, RGL3, RGS17, RGS5, RGS9, RHOF, RHOG, RIMS2, RIMS3, RIN2, RIN3, RITA1, RMI2, RMND1, RNASEH2B, RND3, RNF103, RNF123, RNF19B, RNF217, RNF38, RNMT, ROBO1, RORC, RPL27A,
RPL28, RPS6KA5, RPS6KB1, RRAS2, RRBP1, RSF1, RTKN, RTL9, RUNDC3B, S100PBP, S1PR1, SAC3D1, SAMD1, SATB1, SCAI, SCN2B, SCNM1, SCRIB, SCRN1, SDC2, SDC4, SEC14L5, SELENON, SELENOP, SEMA3A,
SEMA3E, SEMA5A, SEMA7A, SENP3, SENP7, SEPTIN7, SEPTIN8, SERINC1, SERPINA3, SERPINB1, SERPING1, SERTAD2, SEZ6L2, SFRP4, SFSWAP, SFXN1, SFXN5, SH3GL1, SH3GLB1, SIK3, SIPA1, SIPA1L2, SKI, SKIL, SLAIN1,
SLC12A8, SLC13A5, SLC16A11, SLC16A14, SLC20A2, SLC25A25, SLC25A29, SLC25A34, SLC2A1, SLC2A8, SLC2A9, SLC35F4, SLC39A3, SLC39A6, SLC44A5, SLC48A1, SLC4A7, SLC6A15, SLC6A9, SLC7A8, SLC9A9, SLCO1A2, SLCO3A1, SLITRK2, SLITRK3,
SLITRK4, SLK, SMC3, SMIM3, SMOC1, SMOC2, SMOX, SMTN, SMURF1, SNAP25, SNCA, SNRK, SOBP, SORCS1, SORD, SOX10, SOX4, SP3, SPACDR, SPAG1, SPARC, SPAST, SPATA13, SPATA18, SPATA31F3,
SPICE1, SPON1, SPOPL, SRRM1, SRSF9, SS18L1, SSNA1, ST18, ST3GAL1, ST3GAL5, ST6GAL1, ST8SIA5, STAM, STAP2, STARD10, STK11, STK3, STK32A, STMN1, STMN2, STRC, STRCP1, STUB1, STX16, STX4,
SUCO, SUN1, SUSD5, SYDE1, SYN2, SYNCRIP, SYNDIG1L, SYNJ2, SYNPR, SYT1, SYT12, SYT4, TAGLN2, TALDO1, TAPT1, TARS2, TBC1D15, TBC1D16, TBCEL, TCAF1, TCEAL8, TCF4, TDRD6, TENM2, TENT4B,
TEPSIN, TET2, TEX2, TF, TFDP2, TGFBR3, TGM2, THAP7, THOC2, THSD4, THY1, TIGD2, TIMP2, TIMP4, TINAGL1, TLCD3A, TLE4, TMBIM1, TMEFF1, TMEM109, TMEM131L, TMEM132A, TMEM132E, TMEM141, TMEM144,
TMEM170B, TMEM234, TMEM250, TMEM258, TMEM266, TMEM52, TMEM63A, TMEM86B, TMT1A, TMX4, TNC, TNFAIP6, TNFRSF11B, TNFRSF19, TNFSF12, TNFSF12-TNFSF13, TNFSF13, TNIK, TNS3, TOMM7, TOP2B, TOX3, TP53I11, TP73, TPBG,
TPD52L2, TPPP, TPPP3, TPRA1, TPRKB, TRHDE, TRIM24, TRIM33, TRIM59, TRIM62, TRIOBP, TRIP4, TRMT2A, TRMT9B, TRO, TRPM7, TSPAN18, TSPAN2, TSPAN9, TTC14, TTC28, TTLL3, TTYH1, TUBB3, TUBB4A,
TUBGCP6, TUNAR, TWSG1, TYMS, TYRO3, UBASH3B, UBE2QL1, UBE3A, UBQLN4, UBR3, UBXN7, UGGT2, UGT8, ULK2, UNC13A, UNC13C, UNC13D, UQCC2, UQCR11, USP11, USP25, USP28, USP54, USP6NL, UTP15,
UTRN, UVSSA, VARS1, VIPR2, VMA21, VPS50, VSNL1, VWA1, VWA7, WARS1, WBP1, WDR19, WDR33, WDR43, WDR6, WDR90, WNT2B, WSCD2, XK, XKR6, XPO1, XRN1, YIPF3, YPEL1, YPEL3,
YWHAB, ZBTB16, ZBTB25, ZBTB40, ZC3H13, ZFAT, ZFHX4, ZFP92, ZFPM2, ZFTA, ZFX, ZGPAT, ZGRF1, ZIC3, ZIC5, ZMPSTE24, ZMYM2, ZNF136, ZNF276, ZNF318, ZNF333, ZNF341, ZNF366, ZNF384, ZNF446,
ZNF462, ZNF521, ZNF644, ZNF692, ZNF711, ZNF746, ZNRF2, ZSCAN18

Study: GSE78270
